BTK NMH002 NEU.KCL 24H.4H:BRD-A64228451-001-07-6:10
Homo sapiens, KEA3, L1000FWD kinase drug targets library

Content: genes that change under drugs that target the kinase (L1000)

Genes (405):
L1CAM, SAR1A, TOB1, ALDOA, MMP10, MSLN, JUNB, MEIS1, ETS2, FSD1, GAMT, CYBA, NFIB, GPX2, GAP43, GCLM, PPP1CB, PTP4A3, STK39, BIRC5, SLC25A24, PLEKHJ1, SPINK1, PODXL, TRIP13,
PERP, CD24, IFRD1, XYLT1, AKAP12, ETV1, HSPA5, SNRPE, SLC7A11, YTHDF1, EGLN3, GRIA2, NOTCH2NLA, TOB2, EPB41L4B, EHBP1, PTGER3, ITGA6, CRISPLD2, LRIG1, MED13, IGHM, PSPH, CXCR4, LSM5,
LMO3, FBXW2, LMO2, MIR22HG, CDK1, LTBP3, C3, RGS2, IGFBP5, ENO1, ERP29, PIR, PCNA, KDM3A, TXN, PITX1, PHOX2B, COL4A2, KCNS3, GADD45B, GSTT1, TENT5A, ID2, ABAT, FZD6,
KLK11, MEGF9, GLA, HOMER3, SKI, PDZRN3, APBB2, AKR1B10, SLC2A3, TPD52, SH2B2, CCNI, MPPED2, FAM3C, TM4SF1, B4GALT1, AK4, GALNT11, APOBEC3G, CLU, TFAP2A, HK2, PCSK5, AKAP8L, GUCY1A1,
ATP6V0E1, SHANK2, CNIH1, PLXDC1, CST3, AHNAK2, MFAP5, AKT1, DKK3, CXCL8, NRCAM, IFIT1, PRC1, LYZ, ANXA1, SMYD3, PDE4D, THY1, PHYH, CTSS, ATP6V1G1, PLCL1, SPRR1B, MXRA7, ABCC6,
NETO2, SEPTIN10, DPT, CCND2, ETFB, OSBPL8, DDX3Y, HNRNPD, PSD3, CXCL13, UBR4, MEOX2, RAD23B, ASAP2, COBLL1, SH3BP4, IL15, KRT6A, NDRG1, FCGBP, TXNIP, HEXIM1, FN1, RCN1, GRB2,
METTL5, RNASE2, PDK1, HTATIP2, ADCY1, PON2, HMOX1, F3, TCF7L2, MED6, ANXA2, TXNL4B, SLIT2, FTH1, IFT57, LCP1, POLR2I, S100A6, ADRA2A, MYO6, AKR1C3, ECM1, GBE1, ATP5MC3, CYFIP2,
DLK1, LMNB2, NDNF, S100A8, RAB20, NXF1, FGF9, HAT1, S100P, ENPP1, VSNL1, POPDC3, MSMB, HP, AKR7A3, SNCA, CXCL14, H4C3, HACD3, UBQLN2, NEAT1, ABL1, TACC3, P2RX4, ANPEP,
ADAMDEC1, VAMP2, CHI3L1, MTARC1, TMEM231, SCARB2, PCTP, HMGB2, TCF4, S100A12, P3H2, RXRA, FAM149A, TIMM9, CLN3, VAT1, ATP5F1E, PDGFC, NPDC1, TMEM185B, COL3A1, GPRC5C, WSB1, PLAGL1, GNAS,
NR0B1, M6PR, RNASE1, TSC22D1, NTM, PDIA3, BAG3, HEPH, MFHAS1, SOX4, ENOPH1, PAIP1, AKR1C1, TXNRD1, BCL11A, MELK, DDX52, ATP5F1D, JCHAIN, TNFAIP2, MLLT11, UBE2C, CDC42SE1, NEK2, EMX2,
RHOF, RIOK3, PROM1, EMP1, NARF, CCL21, ELK3, VEGFA, TM4SF20, CDC42, GALNT3, PGK1, RGS4, TMEM100, GPR37, DNAJB1, EGFL6, GPRC5A, JMJD6, TARBP1, AKR1C2, GABARAPL1, KYNU, C1R, EIF5,
P4HA1, CCL19, AUTS2, GPATCH8, SQSTM1, BLNK, SH3BGRL3, H2BC12L, CORO1A, TOP2A, PSPC1, SCML1, TMEM87A, STMN2, BTG1, TNPO1, ME1, CX3CL1, RPL38, BRD2, RGS5, DDX21, MUC5B, ZFAND5, HSPA8,
CXCL12, CD44, HSPB8, MAGI1, STOM, CDKN1A, XIST, CADM1, ENC1, GREM1, PIP, PLIN2, KIAA0232, CDC20, TIMP3, DHRS3, SOX2, CCN1, CFB, BNIP3, CCN2, RBM47, TFAP2C, TPPP3, OXA1L,
ASPN, SERPINA3, POMZP3, SFTPA2, HEG1, CMAHP, TAGLN3, CLMN, CST4, HAND2-AS1, SAT1, CDKN2C, PCOLCE, EPHA3, SRPRA, ARID5B, RPL36, GPX3, IDS, H2AC6, PTX3, REEP1, SFTPB, GRHPR, BRD4,
TBX3, TBCB, FMO3, FZD7, SERINC5, CRIP2, SYT1, FAIM, RAB13, PEG3, NEFM, LGALS1, EFHC1, SLC12A2, SERPINA1, CKLF, PPM1D, NQO1, MAFF, ISL1, CLDN3, PMP22, STX1A, DLX2, CDK5R1,
DPY19L2P2, KLF2, PLTP, NMU, TSEN2, ABCB6, SV2A, CSPG5, DHRS2, RPL27A, PSAP, PXMP2, NUDT4, NPY1R, SHC1, ABCC4, USP48, PGAP1, CD3D, SELENOP, H2BC12, EREG, CALD1, CYP1A1, ADGRG6,
TRAPPC3, IFITM3, H2BC5, PLA2G2A, AKR7A2
